CPC005 A375 6H-purvalanol a-10.0
Homo sapiens, Enrichr library LINCS L1000 Chem Pert

Set type: genes differentially expressed after treatment with a drug or compound
Resource: https://clue.io/

Up-regulated or higher (176):
PREPL, DDX31, IGFBP2, CALY, MARS1, GINS3, YIPF1, HUNK, PVALB, SFRP1, ATOSB, FOXRED2, ERG28, CCKBR, IDH3A, KRT10, ZKSCAN5, PIGF, ZSWIM8, TXNRD1, ZWINT, AMACR, ITGB1BP1, KIAA0894, CLDND1,
HAVCR1, AUP1, FOXN1, DCAF11, CALHM2, ATF5, COPS8, PTPRC, CEP68, NOP14-AS1, KIF22, APOE, CTSZ, NR2E3, CTRL, LIN7A, FZR1, CPNE6, SLC26A1, WASHC3, NPR2, APRT, CRBN, SPAG1, ANK1,
IDUA, IGFBP1, ATP2A3, PHKB, CLU, MEAK7, PPP1R9A, PLSCR3, AAGAB, NPRL3, HUS1, NAP1L1, MAP4K5, GEMIN4, DTNA, NR0B2, JMJD7, GUF1, PVR, BTBD3, IFT81, BNIP3L, FOXC2, BRD3OS, KAZN,
NRP1, TBC1D1, MAPRE3, LHCGR, ZXDB, BCL10, LAMB4, ARMC1, ENSA, ANXA11, CDK16, CD74, CACNA1G, RPL18, DDIT4, ETF1, DNAI2, BTF3P11, BAX, KLHL20, CNPPD1, SYNRG, DAP, PPP1CA, SFN,
OGT, DNMT1, ARSD, NRG1, FSD1, CDC25B, DDX28, ABCA6, RTN3, SHTN1, CPOX, TM4SF1, IGFBP6, ADCY2, ICAM1, DNAJC24, DTNB, GMFB, IQGAP1, KCND3, KCND2, GGCX, ITGB4, ACTC1, AHCYL2,
SYTL2, CLIP1, ENTPD4, ALPK1, DDB2, EPHX2, ASPN, RELB, AP2S1, CAPG, ADH5, NR0B1, BHLHE40, ADCK2, WWC2, GNAZ, KRT5, UBE2C, KCNJ16, TMT1A, CASKIN2, KBTBD11, HSPA1L, ATRX, MATCAP2,
DLGAP2, CYP2E1, ZWILCH, COIL, SEC63, ACO2, ENDOU, KDR, ERG, TOX4, NR3C1, ZNF148, PTK2B, CRY2, P2RY2, EXOSC4, CELF2, ZXDC, GAPDH, ITCH, C5, PNOC, MNAT1, ABCA5, MIA2,
KAT6A

Down-regulated or lower (148):
GK, VPS28, ARPC1A, DTX2, BTN3A1, HGF, GPR25, H2AC8, SNTB2, BET1, ATP2B1, GPATCH3, CDH18, CLDN9, IPO13, COL5A1, AP4S1, CDC42, EGFR, ITGB5, BIRC3, HNRNPH2, FERMT2, FAM215A, ZNF79,
PMPCA, FUBP1, ARHGEF40, GFI1B, AP1M2, BAD, RADX, PPP4C, GNAO1, PGRMC1, RARB, ANKRD27, HROB, AKIRIN2-AS1, CNOT8, ZNF91, H2AZ2, CD209, ZNF83, ARID1A, GPRASP3, MSH6, BACH1, COPZ2, ATP5MJ,
FDFT1, PLEKHH3, NR3C2, DEGS1, FGF18, ATP6V1D, FRAT1, CD84, IL1B, FBXW4P1, HTR3A, ASB1, PCM1, OXCT1, ACOT13, C1orf21, ZNF862, PSME2, BAHD1, GUCA2B, LRP3, CLIC3, TXNL4B, GANAB, CD6,
CADM4, AJAP1, ADCY2, CACNA1I, CD47, CNPY2, FBXL6, EFHD2, IFI44L, SEC61A2, ABHD2, TSPAN3, ATM, CBLB, FRAT2, CLN5, DAXX, C2CD2, ENOPH1, BECN1, GAP43, ZC2HC1C, ZNF821, LYRM1, NCK2,
ARHGAP25, GOLGA7, RPN1, EIF4G1, MAP4K4, AK2, CIC, GTF2A1, BABAM2, EGR4, NR3C1, POP4, ACTB, TFDP1, AAK1, CASP10, CAPN10, COASY, B4GALT7, NRAS, PNLIPRP2, CMKLR1, CD86, STAT5B, CAPRIN1,
CIB2, CHMP2B, APPBP2, FOXG1, CDKL5, COL4A6, GOLGA2, DSCR4, ARHGDIB, LRRC15, GSTA1, EPHA3, RAC2, GFPT1, OSGIN1, ELMO1, NENF, CHIC2, ST3GAL6, VAPB, PLA2G15, DFFB, BHLHE41
